Organism: Homo sapiens
Source: Enrichr library LINCS L1000 Chem Pert Consensus Sigs
Set type: genes differentially expressed after treatment with a drug or compound
Resource: https://maayanlab.cloud/sigcom-lincs/#/Download

Up-regulated or higher (250):
ABHD6, ACAT2, ACSM3, ACTA2, ACTG2, AGPAT5, AHNAK2, ALB, ALDH1A1, ALDH1A2, ALDH1B1, ALDH5A1, AMBP, AMIGO2, APLP2, APOD, ARG2, ARHGAP29, ARNT2, ASRGL1, ATP6V0A4, ATP6V0E2, BBOX1, BCL2L1, BICD1,
BLNK, C3, CALD1, CAPG, CASP2, CCN2, CCNG2, CD40, CD9, CDKN2C, CDS1, CENPB, CFB, CIB1, CKB, CLDN1, CLDN10, CLDN3, CLDN4, CLGN, CLU, CMTM6, COL10A1, COL4A3, CRABP2,
CRIP1, CRYBG1, CST6, CSTA, CTNNB1, CTSH, CXADR, CYP1B1, CYP51A1, DAZAP2, DBI, DDAH2, DEFB1, DEGS1, DHCR7, DKK1, DLD, DNAJC6, EIF2S3, EMX2, ENOPH1, EPCAM, EPHX2, F5, FADS1,
FADS2, FDFT1, FDPS, FOXC1, FXYD2, GABRP, GATM, GDF15, GRAMD1C, GREB1, HBB, HERPUD1, HHEX, HMGCS1, HNMT, HOMER3, HOXA10, HOXA11, HPD, HS2ST1, HSPA4L, IDH1, IDH2, IDI1, IFI6,
IGFBP1, IGFBP5, IL13RA1, IL17RB, INSIG1, IRF6, ITIH3, ITPR2, KCNK3, KCTD12, KLHL23, KLHL27, KLK2, KLK3, KRT15, KRT18, KRT19, KRT23, KRT7, KRT8, LGALS1, LMO2, LRP4, MAF, MANSC1,
MAP3K5, MAP7, MATN2, MCOLN1, MDK, MEIS1, MFAP3L, MMP11, MMP7, MPP1, MRPL42, MSLN, MSMB, MSMO1, MTCH2, MTCL1, MTMR11, MUC16, MYBL1, MYO6, NACC2, NFATC3, NINL, NKX3-1, NPIPB3,
NSDHL, NT5E, NUPR1, NVL, OAT, OXA1L, P2RX4, PAH, PCCB, PCP4, PDE4B, PDK4, PDZK1IP1, PIN1, PLA1A, PLA2G7, PLAU, PLCB3, PLN, PMEPA1, PODXL, PPM1H, PPP1R3C, PRDX3, PROM1,
PRUNE2, PTPN3, PWP1, QPCT, RAB25, RAB29, RAI14, RAI2, RAMP1, RDH11, RIN2, RNASE2, RNASE6, RNASET2, RNF43, RNFT2, RUBCNL, RUFY3, SC5D, SCARA3, SCD, SCG3, SCGB1D2, SCGB2A1, SCML1,
SELENOP, SERPINA5, SERPINE2, SGMS1, SH3YL1, SHTN1, SLC25A37, SLC25A5, SLC47A1, SLC6A1, SNCA, SNCAIP, SNX10, SNX13, SOAT1, SORBS2, SORD, SOX9, SPAG1, SPOCK1, SQLE, STAG3, STAR, SYBU, TACSTD2,
TF, TGFA, TIMP1, TM7SF2, TMEM158, TMPRSS2, TOM1L1, TPPP3, TRAPPC3, TRIM2, TRIM8, TSPAN1, TSPAN6, TSPAN8, TST, VCAN, VEGFA, WSB2, ZBTB20, ZDHHC11, ZFYVE21, ZNF266, ZNF318, ZNF652, ZSCAN31

Down-regulated or lower (248):
ABCA8, ABHD17A, ACKR3, ACTN2, ADGRL2, ADM, AGPAT2, AIM2, AKR1B10, AKR1C1, AKR1C2, ALOX5, AMPD1, ANK3, ANO3, APBB2, AREG, ARHGDIA, ARHGEF6, ARPP19, ATP2A3, ATP7A, ATP9A, AUTS2, B4GALT5,
BCAM, BCL3, BMP2, BMP5, BPI, BSG, BST2, BTG3, BTN3A1, C1QA, C1QB, CA2, CA4, CACNA2D2, CADM1, CAMP, CAPN3, CAPZB, CCL4, CD36, CD69, CDK6, CEACAM1, CEACAM8, CHP1,
CIDEC, CKM, CLEC2B, CLTB, COL2A1, CPA3, CRK, CSF2RB, CTSE, CTSZ, CX3CR1, CXCL10, CXCL13, CXCL8, CXCL9, CYTIP, DAPK1, DEFA4, DHDDS, DLC1, DYNC1LI2, DYRK2, EDNRB, EFNB2, EHD2,
EIF1AY, EPHX1, FABP5, FBXO11, FCGBP, FKBP11, FMO2, FOXO1, FPR1, FUT8, FXYD1, FYB1, GAREM1, GATAD2A, GBP1, GBP2, GIMAP5, GMFG, GNAS, GNG11, GOLIM4, GPC3, GPM6B, GPR171, GRK5,
GRWD1, GZMK, HEY1, HK2, HK3, HMG20B, HOXD1, HSD17B2, ID1, IFI16, IFRD2, IKZF1, IL13RA2, IL2RG, IL7R, IRF1, ITGAM, ITM2A, JAM3, JCHAIN, JMJD6, JUNB, KDM2A, KDM5D, KDM6B,
KIFAP3, KLF10, KLF2, KLF5, KLF9, KRT14, LAMA4, LGALS3BP, LGALS8, LPAR6, LPL, LRRC17, LRRC32, LSP1, MAFF, MAGEA3, MAGEA6, MCTP2, MGAM, MINK1, MME, MMP8, MMP9, MN1, MSL1,
MSRB2, MTREX, MYO1F, NCF4, NDEL1, NID2, NKX2-1, NLGN4X, NLRP2, NOTCH3, NR4A1, NRCAM, NRN1, NSA2, PCDH17, PDZD2, PFKFB3, PFN2, PGS1, PJA1, PLAUR, PLCXD1, PLEKHO2, PLIN1, PLSCR3,
PLVAP, PLXNC1, POPDC3, PPP2R2A, PPP2R5E, PRR5, PSTPIP2, PTGER4, PTHLH, PTPRD, PXMP2, QDPR, QKI, R3HDM4, RBP4, RGS1, RGS3, RGS4, RHOB, RIPOR2, RTN2, S100A8, S100A9, SAMSN1, SELENOW,
SF1, SLC19A3, SLC26A3, SLC2A3, SLC2A5, SLPI, SNX7, SPINK4, SPRY1, SPRY2, SRM, STAB1, STK10, STOM, STUB1, TCN1, TENM3, TENT5A, TFAP2A, TGFB1, TIMM9, TIMP3, TLE4, TMEM47, TMEM70,
TNNC1, TNNT1, TNS3, TPBG, TPM4, TRPV2, TSPAN13, TTN, TWIST1, TXNIP, TYMP, UGCG, UPF2, VAMP1, VAMP5, VWF, XAF1, YTHDC1, ZFAND5, ZFP36, ZNF586, ZNF589, ZZEF1

Gene list: FR-122047
